Gene set: OXLD1
Species: Homo sapiens
Database: Harmonizome dataset CM4AI KOLF21J CRISPRi Gene Perturbation Atlas
Description: oxidoreductase like domain containing 1 (NCBI Entrez Gene Database, 339229)
Set type: gene perturbation
Association: gene-gene perturbation associations by differential expression of gene A following perturbation of gene B
Measurement: gene expression by RNA-seq

Increased expression (235):
SCG2, PAX9, PAX3, GFAP, GDNF, MSC, OLFM4, TUBB8, RFPL3, FAM221B, BIRC7, FFAR4, GJB3, ADGRE3, BSND, PTX3, NXPH3, BTC, CASP4, GRXCR2, RRAD, PEAR1, CLEC19A, CXCL2, CA9,
TRPC5OS, AVP, MPL, LVRN, RTP1, ABCA4, TWIST1, R3HDML, CD33, DCST1, GIMD1, BRICD5, ADAMTSL5, TDRD9, MS4A18, MOGAT3, PSCA, CRX, RLN3, CCDC38, OR1D2, ADAT3, ICAM2, SIX3, FAM90A12,
SPI1, APOBEC3A, XKRX, OR52E5, OR51M1, SELL, CLEC6A, UGT2A1, PRG4, PCDHGC4, DEFB108B, CAVIN2, LOC114841035, DNAAF19, SPEGNB, FAM240C, DPEP2NB, CTXND1, CFAP276, AJM1, CARMIL3, CCN6, VCX3B, GSC, CHRD,
IRF4, PTPRH, PCDHA8, SYCP2, P2RY2, MS4A6E, PLVAP, SRPX2, CFHR4, SCN10A, CXCL16, TMEM179, SLC12A3, MYOC, MYOT, SH3TC2, MIA, AWAT1, NHLRC4, TACSTD2, ZIC4, MYT1L, NBPF8, NOX1, KAZALD1,
TBC1D10C, WFDC1, AKNAD1, SLC11A1, TRIM55, ODF4, CAGE1, SYT15, ANKRD61, CRYBB2, LAIR1, CCL25, ARHGAP20, DNAH12, GABRB1, LRTM2, POF1B, EFCAB3, KCNS1, RETNLB, KIAA1210, TTC16, TSPAN16, FAIM2, GPR150,
GPR142, LAMB4, CCDC78, SFTA2, TTC29, RIIAD1, GCNT3, PHGR1, MSMP, PRPH, NT5DC4, SCNN1B, PLA2G12B, SIGLEC15, CRHBP, BCL2L15, PLCD4, PSG3, LGALS14, P2RY13, ZNF474, KCNH3, TEX35, SLX1A, OXER1,
MAPK11, TMIGD2, TRPM2, NNMT, POTEJ, ACTR3C, CARD6, OR2H1, BOLL, ZMYND12, NLRP3, GALNT5, PGM5, IL17D, CHRM1, FRS3, STOML3, GRAPL, ANXA9, GPRC5D, PADI4, SPRN, POU3F2, DERL1, PTPN2,
TRAPPC12, BTAF1, JPH4, RCC1, PAK5, DGAT1, CENPB, PLAU, A1BG, LYSMD2, TM7SF3, MCM3AP, PRKAR2A, ELOVL5, KCNA7, ACKR4, VMA22, SSC4D, HAO2, MRO, SLC22A6, SHISA7, CD1D, FLT3, MIMS2,
DSCAML1, DHRS7, DHX9, ANKRD33, BPTF, MRPL35, RAB12, PARS2, C17orf114, IGIP, CATSPERD, DCDC2, PXDC1, CCDC121, TMEM205, RGPD1, ZNF471, HSBP1, FTCDNL1, PBX2, MTRF1L, PEX19, PHAX, ARHGAP22, TGIF1,
ZNF280B, ACER3, DIABLO, SCFD2, FAM43A, CRLS1, FREM1, ANAPC13, ALPK1, KANSL2

Decreased expression (97):
- MDGA2 (MAM domain containing glycosylphosphatidylinositol anchor 2)
- REEP1 (receptor accessory protein 1)
- RUNX3 (RUNX family transcription factor 3)
- PHYH (phytanoyl-CoA 2-hydroxylase)
- BTN3A1 (butyrophilin subfamily 3 member A1)
- TBC1D8 (TBC1 domain family member 8)
- IL17RE (interleukin 17 receptor E)
- LIN37 (lin-37 DREAM MuvB core complex component)
- AGAP5 (ArfGAP with GTPase domain, ankyrin repeat and PH domain 5)
- SMAD9 (SMAD family member 9)
- SOX7 (SRY-box transcription factor 7)
- TTLL10 (tubulin tyrosine ligase like 10)
- ACOX2 (acyl-CoA oxidase 2)
- EBF3 (EBF transcription factor 3)
- CD160 (CD160 molecule)
- TSHZ1 (teashirt zinc finger homeobox 1)
- FOXP2 (forkhead box P2)
- AZIN2 (antizyme inhibitor 2)
- CFAP53 (cilia and flagella associated protein 53)
- GPR20 (G protein-coupled receptor 20)
- ANGPTL7 (angiopoietin like 7)
- KCNIP3 (potassium voltage-gated channel interacting protein 3)
- AMIGO1 (adhesion molecule with Ig like domain 1)
- S100A14 (S100 calcium binding protein A14)
- VWF (von Willebrand factor)
- ZNF837 (zinc finger protein 837)
- SQOR (sulfide quinone oxidoreductase)
- SPATS1 (spermatogenesis associated serine rich 1)
- KLB (klotho beta)
- KCND1 (potassium voltage-gated channel subfamily D member 1)
- CTSV (cathepsin V)
- ACOT1 (acyl-CoA thioesterase 1)
- COL17A1 (collagen type XVII alpha 1 chain)
- TMEM204 (transmembrane protein 204)
- CAPN14 (calpain 14)
- PLEK2 (pleckstrin 2)
- TAPBPL (TAP binding protein like)
- ASCC1 (activating signal cointegrator 1 complex subunit 1)
- HNMT (histamine N-methyltransferase)
- RSPRY1 (ring finger and SPRY domain containing 1)
- RHBDD3 (rhomboid domain containing 3)
- PGAP3 (post-GPI attachment to proteins phospholipase 3)
- FSCN3 (fascin actin-bundling protein 3)
- TRIM47 (tripartite motif containing 47)
- RBM6 (RNA binding motif protein 6)
- BLTP2 (bridge-like lipid transfer protein family member 2)
- SMG1 (SMG1 nonsense mediated mRNA decay associated PI3K related kinase)
- EPHA8 (EPH receptor A8)
- SHC2 (SHC adaptor protein 2)
- NKAIN3 (sodium/potassium transporting ATPase interacting 3)
- SFMBT1 (Scm like with four mbt domains 1)
- KCNAB2 (potassium voltage-gated channel subfamily A regulatory beta subunit 2)
- HECA (HECA ribonucleoprotein granule regulator)
- MRAP2 (melanocortin 2 receptor accessory protein 2)
- C1GALT1 (core 1 synthase, glycoprotein-N-acetylgalactosamine 3-beta-galactosyltransferase 1)
- SCARA3 (scavenger receptor class A member 3)
- SPDYE1 (speedy/RINGO cell cycle regulator family member E1)
- UBTF (upstream binding transcription factor)
- PTPN18 (protein tyrosine phosphatase non-receptor type 18)
- RNF157 (ring finger protein 157)
- ALKBH1 (alkB homolog 1, histone H2A dioxygenase)
- HNRNPA3 (heterogeneous nuclear ribonucleoprotein A3)
- MED12 (mediator complex subunit 12)
- WDR17 (WD repeat domain 17)
- SUPT4H1 (SPT4 homolog, DSIF elongation factor subunit)
- B2M (beta-2-microglobulin)
- PKIB (cAMP-dependent protein kinase inhibitor beta)
- TNFAIP2 (TNF alpha induced protein 2)
- RPS6KA3 (ribosomal protein S6 kinase A3)
- CCDC134 (coiled-coil domain containing 134)
- FSD1 (fibronectin type III and SPRY domain containing 1)
- CRABP2 (cellular retinoic acid binding protein 2)
- TMEM223 (transmembrane protein 223)
- C8orf58 (chromosome 8 open reading frame 58)
- MAP3K6 (mitogen-activated protein kinase kinase kinase 6)
- WWP1 (WW domain containing E3 ubiquitin protein ligase 1)
- PABPC1 (poly(A) binding protein cytoplasmic 1)
- CALCR (calcitonin receptor)
- ZNF610 (zinc finger protein 610)
- SLC16A3 (solute carrier family 16 member 3)
- MAP3K5 (mitogen-activated protein kinase kinase kinase 5)
- SLC16A7 (solute carrier family 16 member 7)
- PPP2CA (protein phosphatase 2 catalytic subunit alpha)
- ZNF367 (zinc finger protein 367)
- CLPTM1L (CLPTM1 like)
- GALNT8 (polypeptide N-acetylgalactosaminyltransferase 8)
- TRIB3 (tribbles pseudokinase 3)
- BGN (biglycan)
- LEAP2 (liver enriched antimicrobial peptide 2)
- ANGPTL4 (angiopoietin like 4)
- ACTL6B (actin like 6B)
- ADAMTSL4 (ADAMTS like 4)
- C12orf42 (chromosome 12 open reading frame 42)
- FBP2 (fructose-bisphosphatase 2)
- PURB (purine rich element binding protein B)
- NECTIN1 (nectin cell adhesion molecule 1)
- CCDC137 (coiled-coil domain containing 137)
